Organism: Homo sapiens
Source: Enrichr library RNAseq Automatic GEO Signatures Human
Set type: genes differentially expressed between conditions of a GEO RNA-seq study

Up-regulated or higher (250):
SLITRK4 PARP12 GLRX CXCL12 GCOM1 NPC1 RAB37 FOXC1 PROX1 MIDEAS TPM3P6 USP35 RGL4 EEIG1 HEY2 SYCP3 ANXA9 BIRC3 OVOL2 SLC15A4 GADD45B SLC22A5 PAK4 PMCHL1 MAP3K1
TIPARP ITIH6 MAFB P4HA2 LHX4 SLC38A11 SPEG NBPF1 KRT24 HDDC2 AREG HYAL4 LOXL2 EPB41L3 SERPINB9 MAF VN1R1 FAM43A WNT16 DEPDC7 FST LASP1 PTPRZ1 TNK2 OR7E13P
ADRB1 ELF3 RP11-505K9.4 SNAPC5 ACSS1 TBX2 TRAK1 SIAH2 PTGES SYT12 AC005336.4 P2RY2 KRT26 EFNB2 DLX3 GPR12 PA2G4P4 C14orf132 PIM1 BCL2 FOS HES1 LAX1 RP11-64B16.2 ADAMTSL5
RNF113B ABCG2 MYB ENO3 HOXC4 CXXC5 GREB1 WNT4 VASN ENPP2 CHRDL1 TBC1D10A CHRNA2 PCYT1B SLC14A2 TPD52L1 DPM2 KLHL14 PLAAT3 GNAO1 HOXC5 TRPC6 MFAP5 EXTL3 TACR2
STC2 CD40LG KCNK6 SCNN1G CA12 AOC1 AC240274.1 AOX2P CTA-246H3.11 DOCK8 NRIP1 YPEL2 AMZ1 NRP2 SIRAL2 EGR4 MYC RP1-27O5.3 EPS8L3 SEC14L2 IER5L CYP1B1 DHRS3 ESR2 MREG
HOXC9 SLC22A4 RBM24 TXK CT62 ITIH4 BUD13P1 CHRND CHD5 AF121897.4 NADSYN1 RP11-834C11.12 GPR65 RP11-203F10.6 RP11-564A8.8 MYBL1 RP11-631M6.3 RAB36 ZSCAN25 ZNF823 FAM86C2P AHCYL2 SLC30A10 FZD7 MECR
LDHAL6A CNTROB POU3F2 PLIN4 AL023875.1 CTB-50L17.14 OR7E47P HOXC8 RGS17P1 HOXB3 RGS16 PRSS23 RP11-96C23.11 PGR OR7E2P ADGRF5 IL11 RNF223 ZNF415P1 IMMTP1 MINDY1 SNX31 ZNF552 GPR132 IRS2
ANKRD10 SLC25A25 PLEKHG5 ADCY9 USP31 NPR3 MC2R ERN1 NAT9 FCGR2B TFAP2C TNFRSF13B CHPT1 ELL2 RP11-1099M24.8 HSPD1P11 IGFBP4 LST1 AKAP1 C10orf67 LRRN2 MAP3K8 HOXC6 IL24 RP11-252A24.2
CORO7 ZNF703 CEP164P1 HSPB8 IL17RB PDK4 MAD2L1BP ADAMTS9 DNASE1L1 HOXB4 FCGR2C KRT15 RP11-834C11.7 STARD10 RET CCDC40 IFITM10 HEG1 CD99P1 KCNK5 SYBU FBXW4P1 PDLIM3 JADE1 SEMA3G
TAGLN ALDH1A2 PFKFB3 HERC5 CELSR2 RP11-631M6.2 YBX2 E2F6 PLIN5 TMPRSS2 FMN1 SLC25A24 SCN2A MRO PAX9 ABCD3 MEIS1 RBFA ZNF501 PTGER3 HOXC10 PRAG1 AC063976.7 TEX14 CHSY1

Down-regulated or lower (249):
ARRDC3, TGFB3, FOXG1, SC5D, AC009022.1, CCND2, PLK2, PPP3CA, TRIB1, OAT, ARHGAP5, RP11-74C1.2, AKAP12, GBP1, ZBTB2, PGM3, SLC25A6, CKMT1B, GLYATL3, DLX2, MRPL17, ZDHHC2, GCC2, CCSAP, ETS2,
CSTB, IL1R1, MTRNR2L6, KIF23, AKIRIN2, H4C14, UBA5, KDM6B, LRP12, LRATD2, DUSP4, TSPAN3, EAF2, CCNG1, ATP5MF, PURA, INSIG1, MYADM, DBF4, CCN1, PPP1R18, RNF121, STBD1, GLP1R, AC007256.5,
POGLUT2P1, FBN2, ADAM9, PGGT1B, CHD1, ANKRD1, NR2F1, SEC24A, BLNK, JUN, NME4, UBQLN2, MMD, CDK2AP2, GCSAM, CCNG2, UPRT, SPRY1, IRX5, RTL8C, TXNIP, SLC12A2, LINGO4, OTUD6A, SH3BGRL3,
KRAS, SPINK1, TGIF1, CDC50A, AMMECR1L, CTD-2651B20.4, SOX2, PDP1, RND3, NR4A3, TMTC1, ANKRD50, UBE2L3, ZNF217, CADM2, FAM133DP, RNF43, LEO1, AC006042.8, ASCL1, TEX261, ARHGAP32, CRISPLD1, ZNF804A, INSIG2,
PLGLB1, GGCT, ZBTB10, KITLG, TM4SF18, SEMA3E, RBM27, CAPZA1, IRX3, RP11-213G2.1, SLCO1A2, MPP7, LMO4, DCPH1, SELENOF, AK4, LMOD1, CTDSP1, H2AC19, S1PR3, DIO2, B4GAT1, H3-3B, GBP2, CPEB2,
TCTN3, NFKBIZ, PPM1A, IDI1, IRX2-DT, KLHL28, RGMA, DUSP10, GABPA, DCAF4, ANKRD30B, PARP8, CEP15, HNRNPA3P5, ACTR3, MVK, AASDHPPT, LATS2, SIX4, ATP6V1H, PLEKHF2, PPIA, CASP4, AC007906.1, RP11-734J24.1,
KLHDC10, TSPYL2, DNPH1, NCK1, PCDH10, DMRTA1, DLGAP1, RP11-33O4.2, RP11-353N4.5, RO60, PITPNB, SMYD2, GALNTL6, MTRNR2L1, RNASEK-C17orf49, RP11-819M15.2, CGRRF1, TWIST1, PPCS, ARFGAP3, RDH14, FOXA1, PYURF, CCDC71L, SATB1,
TM9SF3, GATA3, SNRPN, MBNL1, ANKRD30BP1, KLHL20, ORC3, ZNF281, MEX3B, PRMT6, APPBP2, FAM13A, SLFN11, SLC20A1, LCA5, TSPAN13, ID2, SIKE1, LURAP1L, ARL4A, MBIP, CAPNS1, DCUN1D1, RUNDC3B, BTBD8,
SYDE2, TRAK2, KRT8P12, GPBP1, BBS10, FAM231D, PAWR, SNHG33, AC008850.3, RBM15B, NCOA5, TSEN15, LYPLA1, TPP1, RBMXL1, IRF2BP2, DUXAP9, ID1, IPMK, COPS7B, CCT8P1, WEE1, SNX16, DLX1, RAB27B,
SERTAD4, CTB-159G17.4, FURIN, NEDD9, SLC24A5, SIX1, AC136352.3, ETFRF1, FMO5, KGD4, VASP, CXXC4, CFAP20, CCN2, PTGER4, RPS26, ANKRD30A, KLF6, SUPT4H1, MIS18A, MRPS30, PPARGC1A, ZNF420, ACP3

Set: Tnfα Exposes Latent Gro-Seq GSE59531 2
Study: GSE59531
